Organism: Homo sapiens
Source: Harmonizome dataset NIBR DRUG-seq U2OS MoA Box Gene Expression Profiles
Set type: drug perturbation
Association: gene-drug perturbation associations by differential expression of gene following drug perturbation
Measurement: gene expression by RNA-seq

Increased expression (140):
GAPDH, PSMD12, RPL18A, RPS5, RPL18, SNRPB, PPDPF, KRT17, UBB, GADD45GIP1, LGALS1, RHOG, HSPB1, BOP1, TRMT112, SSNA1, COX6B1, NDUFA11, CST3, CDC20, C19orf33, PFN1, COX5B, TMEM258, TIMP1,
RABAC1, RPS15, PHPT1, MICOS13, GSDMD, GPS2, NDUFA3, RPL41, S100A9, TIMM17B, EIF5AL1, TBCB, APRT, MZT2B, TUFM, SCAND1, PPIB, HMGA1, KRT81, DPM3, RPL37A, SSR4, ECI1, PAFAH1B3, RPS9,
HSD17B10, TUBB4B, NF2, COX8A, SEC61A1, CCNI, RPL28, FIS1, PRDX5, C12orf57, RPL8, LMNA, UQCR11, RPL19, NDUFB7, CRYAB, INTS11, ATOX1, PSMC3, VPS28, POLR2L, BLVRB, PSMB3, TPM2, ARPC1B,
METTL26, STARD10, RPL15, VTA1, TXN2, EIF3C, LSM7, S100A2, EDF1, NDUFS8, NDUFA13, AURKAIP1, S100A6, GPC1, FES, C19orf81, MPG, FAU, SNX8, MCM4, MRPL14, YIF1A, IMPDH2, MRPL17, MRPL55,
SNRPA, PITPNM1, PDLIM4, FAAP20, NDUFS7, TMEM9, GPAA1, AGPAT2, UNC13D, RASL10B, BSG, UBXN1, PLEKHM2, TMEM256, HMOX2, CEL, MVP, ERI3, IFITM3, GALE, CAPNS1, PCSK1N, TNIP1, MFAP2, EIF3G,
MRPL41, TRPM2, PYCR1, RPS27, TSPAN17, COX4I1, GUK1, PNKP, B3GAT3, MAPK12, RNASEH1, ATP5F1D, UROD, RPLP2, PLXNB2

Decreased expression (106):
UPF2, TXNRD1, YWHAH, ACTL6A, UFSP2, PRDX3, UBE2E3, XPO1, CCN2, URB2, RXYLT1, ALG2, RPS12, RAP1B, RAB5IF, TPT1, BLOC1S6, EEF1E1, EIF4G2, ANXA5, PPP3CA, TMED10, ESYT2, RAN, TUBB6,
MNAT1, ISCU, HNRNPAB, PGRMC1, RPS4X, SMG1, SCMH1, YES1, C12orf75, COLEC12, CREBL2, NDN, PET117, PCLO, PCBP1, GGH, SMC4, TOP2A, PTMA, NIPA1, NUP54, ASDURF, PPP1R2, SHROOM3, SCPEP1,
TMX2, SARAF, VPS52, HERPUD1, BCL2L13, UAP1, CNBP, BAG2, TPM1, MAGEA4, DDX17, CFH, SRSF2, YIPF5, RPL12, LRRC37B, HACD3, TXNDC5, FBXO11, PANK3, ENAH, DAZAP2, RHOQ, ELAC1, MSMO1,
MAPK8, EFR3A, SRSF3, GNAS, PGM1, PITPNB, FBXO28, CSTF1, GSG1, KPNA3, NEXN, ARF6, DUSP3, RPS20, C4orf46, SERPINE1, CBFB, METAP1, ST13, EIF2S1, MOGAT2, CKAP2, TAF9, STX7, MAGEA1,
ERN1, YY1, SEC11A, YBX3, ZNF207, HNRNPA2B1

Gene set: AE-52-FP96_0.01uM
Dose=0.01uM, 1-(4-Chlorophenyl)sulfonyl-2-thiophen-2-ylpyrrolidine, GRM1 antagonist targeting GRM1 (Novartis, 2805672)
Link: https://pubchem.ncbi.nlm.nih.gov/compound/2805672
